# CPC014 ASC 24H-BRD-U33728988-10.0

Organism: Homo sapiens
Source: Enrichr library LINCS L1000 Chem Pert
Set type: genes differentially expressed after treatment with a drug or compound
Resource: https://clue.io/

Up-regulated or higher (79):
PTGES, CACNA1I, HESX1, HSF1, EIF4EBP1, TAF1A, SIGLEC8, LRPAP1, PPP6R1, SKIC2, IL17RC, SPICE1, TLE6, CBR3, ZNF862, BHLHE40, ARID4B, EML3, MPC2, WNT7A, PWP1, NR0B2, NR1H2, AGO2, UTP25,
APOBR, CAV2, SMC1A, CD209, AGRN, STAMBP, WSB2, CHIC2, NR0B1, GRIK2, ZNF83, GCAT, YME1L1, ERG, CNMD, CASP6, ADCY3, SORBS3, ELAC2, PPP2R5D, CCNF, NPR2, BIN3-IT1, APEH, CAV1,
ACTL7A, ZNF473, CASKIN2, PKP3, IL16, HDAC6, ICAM3, DNAAF2, ERAP1, ARHGAP6, AKAP13, KLHL26, CASP1, SGF29, C6orf62, CYP1A2, PRCP, PTK2B, ESR1, CCDC59, ZNF821, SOX11, C11orf71, ATP6V0E1, BLK,
CD40, LLPH, RAD50, KLF9

Down-regulated or lower (116):
- YJU2 (YJU2 splicing factor homolog)
- JMJD7 (jumonji domain containing 7)
- CDC40 (cell division cycle 40)
- EVA1B (eva-1 homolog B)
- NOTCH1 (notch receptor 1)
- CCL18 (C-C motif chemokine ligand 18)
- ELAVL4 (ELAV like RNA binding protein 4)
- PDIA6 (protein disulfide isomerase family A member 6)
- CALR (calreticulin)
- BMP3 (bone morphogenetic protein 3)
- ARHGAP28 (Rho GTPase activating protein 28)
- ARHGAP11A (Rho GTPase activating protein 11A)
- CDC20 (cell division cycle 20)
- NRF1 (nuclear respiratory factor 1)
- CYP2W1 (cytochrome P450 family 2 subfamily W member 1)
- ACSL5 (acyl-CoA synthetase long chain family member 5)
- ABCD3 (ATP binding cassette subfamily D member 3)
- APC (APC regulator of Wnt signaling pathway)
- POP4 (POP4 ribonuclease P/MRP subunit)
- FLAD1 (flavin adenine dinucleotide synthetase 1)
- BUB1 (BUB1 mitotic checkpoint serine/threonine kinase)
- APOOL (apolipoprotein O like)
- C14orf93 (chromosome 14 open reading frame 93)
- RITA1 (RBPJ interacting and tubulin associated 1)
- CRYBB1 (crystallin beta B1)
- DOCK6 (dedicator of cytokinesis 6)
- IGFBP2 (insulin like growth factor binding protein 2)
- CD2BP2 (CD2 cytoplasmic tail binding protein 2)
- APBB2 (amyloid beta precursor protein binding family B member 2)
- SLC2A6 (solute carrier family 2 member 6)
- PTPRC (protein tyrosine phosphatase receptor type C)
- IGHM (immunoglobulin heavy constant mu)
- BATF (basic leucine zipper ATF-like transcription factor)
- RFX5 (regulatory factor X5)
- TRIM2 (tripartite motif containing 2)
- KBTBD11 (kelch repeat and BTB domain containing 11)
- DFFB (DNA fragmentation factor subunit beta)
- GADD45B (growth arrest and DNA damage inducible beta)
- COPZ2 (coat protein complex I subunit zeta 2)
- CSGALNACT2 (chondroitin sulfate N-acetylgalactosaminyltransferase 2)
- BLTP1 (bridge-like lipid transfer protein family member 1)
- ASS1 (argininosuccinate synthase 1)
- DNPH1 (2'-deoxynucleoside 5'-phosphate N-hydrolase 1)
- GHR (growth hormone receptor)
- ZSCAN12 (zinc finger and SCAN domain containing 12)
- NUP133 (nucleoporin 133)
- PIK3C2B (phosphatidylinositol-4-phosphate 3-kinase catalytic subunit type 2 beta)
- EPAS1 (endothelial PAS domain protein 1)
- CDKN1B (cyclin dependent kinase inhibitor 1B)
- CBFA2T2 (CBFA2/RUNX1 partner transcriptional co-repressor 2)
- AP3D1 (adaptor related protein complex 3 subunit delta 1)
- STIMATE (STIM activating enhancer)
- EIF3M (eukaryotic translation initiation factor 3 subunit M)
- SMYD3 (SET and MYND domain containing 3)
- OSER1 (oxidative stress responsive serine rich 1)
- NFIB (nuclear factor I B)
- TMEM80 (transmembrane protein 80)
- EPS8L2 (EPS8 signaling adaptor L2)
- AAGAB (alpha and gamma adaptin binding protein)
- ESRRA (estrogen related receptor alpha)
- CHRNA4 (cholinergic receptor nicotinic alpha 4 subunit)
- AKT1 (AKT serine/threonine kinase 1)
- NAXD (NAD(P)HX dehydratase)
- KIR2DS5 (killer cell immunoglobulin like receptor, two Ig domains and short cytoplasmic tail 5)
- TANK (TRAF family member associated NFKB activator)
- DYNC2LI1 (dynein cytoplasmic 2 light intermediate chain 1)
- FDFT1 (farnesyl-diphosphate farnesyltransferase 1)
- SNTB2 (syntrophin beta 2)
- RRP8 (ribosomal RNA processing 8)
- BTBD7 (BTB domain containing 7)
- RETREG2 (reticulophagy regulator family member 2)
- NTRK2 (neurotrophic receptor tyrosine kinase 2)
- CENPC (centromere protein C)
- ANKRA2 (ankyrin repeat family A member 2)
- ASF1A (anti-silencing function 1A histone chaperone)
- GJB5 (gap junction protein beta 5)
- NKAPD1 (NKAP domain containing 1)
- EDDM3B (epididymal protein 3B)
- TCP11L1 (t-complex 11 like 1)
- ZSCAN16 (zinc finger and SCAN domain containing 16)
- DSG2 (desmoglein 2)
- SHC1 (SHC adaptor protein 1)
- CDKN2D (cyclin dependent kinase inhibitor 2D)
- ETV5 (ETS variant transcription factor 5)
- CDKL3 (cyclin dependent kinase like 3)
- CA12 (carbonic anhydrase 12)
- CIZ1 (CDKN1A interacting zinc finger protein 1)
- CDK2 (cyclin dependent kinase 2)
- CLTA (clathrin light chain A)
- ZZEF1 (zinc finger ZZ-type and EF-hand domain containing 1)
- RBM15B (RNA binding motif protein 15B)
- EML3 (EMAP like 3)
- ZYX (zyxin)
- IGFBP1 (insulin like growth factor binding protein 1)
- EHMT1 (euchromatic histone lysine methyltransferase 1)
- APC2 (APC regulator of Wnt signaling pathway 2)
- CLTCL1 (clathrin heavy chain like 1)
- THAP11 (THAP domain containing 11)
- ADH5 (alcohol dehydrogenase 5 (class III), chi polypeptide)
- ADCY2 (adenylate cyclase 2)
- ACSF2 (acyl-CoA synthetase family member 2)
- DHRS7 (dehydrogenase/reductase 7)
- ERAL1 (Era like 12S mitochondrial rRNA chaperone 1)
- CIB2 (calcium and integrin binding family member 2)
- IL22RA1 (interleukin 22 receptor subunit alpha 1)
- BCLAF1 (BCL2 associated transcription factor 1)
- CSNK2A2 (casein kinase 2 alpha 2)
- HTRA1 (HtrA serine peptidase 1)
- ADRB2 (adrenoceptor beta 2)
- GRN (granulin precursor)
- ZNF783 (zinc finger protein 783)
- DNAJC9 (DnaJ heat shock protein family (Hsp40) member C9)
- SPP1 (secreted phosphoprotein 1)
- FRMPD1 (FERM and PDZ domain containing 1)
- ABCF3 (ATP binding cassette subfamily F member 3)
- SNCA (synuclein alpha)
